Organism: Mus musculus (genes given as human orthologs)
Source: Harmonizome dataset GEO Signatures of Differentially Expressed Genes for Gene Perturbations
Set type: gene perturbation
Association: gene-gene associations by differential expression of gene A following perturbation of gene B
Measurement: gene expression by microarray

Increased expression (260):
ACHE, ADAMTSL1, ADCK5, ADI1, ADIPOQ, AGPAT2, ALAD, ALDH1L2, ALS2, AMPD2, ANAPC10, ANKRD1, ANKRD2, AP4B1, APLN, APLNR, ARID2, ASNS, ATF5, ATP1B4, ATP2C1, ATP6V0B, AVIL, BHLHA15, C1R,
CACNG6, CALML4, CALR, CARD10, CCDC90B, CCPG1, CD248, CD2AP, CD74, CDK5RAP3, CENPP, CETN3, CHRNE, CIDEA, CLEC11A, CLN6, CLPTM1, CMA1, CNPY3, CNPY4, COPB2, COQ8A, CORO6, CPEB1, CRELD2,
CTHRC1, CTSK, CUL7, CYP2J2, DBNL, DCAF10, DDIT3, DDX31, DENND2B, DENND5B, DENND6A, DERL1, DERL3, DGKE, DIPK1B, DNAJB9, DUSP3, DUT, EGR1, ELAC2, EPYC, EXOC8, EXOSC5, FAM13B, FAM20B,
FANCE, FICD, FNBP1, FST, FTO, GCA, GMPPB, GNPTG, GORASP2, HCFC1R1, HEBP1, HIBCH, HLA-DRB5, HNF1B, HSP90B1, HSPA5, IFT56, IKBKB, IKBKG, INA, INO80E, INSIG1, IPO8, KCNE5, KDM2A,
KIF26B, KLF10, KLF3, KMT5C, LDHB, LINGO3, LMCD1, LRP3, LRP4, LRRC59, MAGED1, MAGEH1, MAGT1, MALL, MANF, MAP2K5, MCRIP1, MED4, MEST, METTL1, MFAP1, MFAP4, MFSD11, MICU3, MID1IP1,
MMP11, MRM1, MRPL24, MRPS10, MTHFD2, MTPAP, MTRR, MYCBP, MYH2, MYH3, MYH7, MYL2, MYLIP, MYMK, MYO7A, MYOM3, MYOT, MYPOP, NAA30, NADSYN1, NANS, NCSTN, NDRG4, NFKB1, NFYA,
NHERF2, NIPA2, NIPSNAP3A, NOB1, NSMCE1, NTMT2, NUCB2, NUCKS1, NUDT16, ORMDL1, P4HB, PADI2, PAPSS1, PDCD11, PEX26, PFDN5, PGM3, PHRF1, PLBD1, PLEKHF1, PLIN5, PLPP6, POGLUT1, POLD4, POLR3C,
POP7, PORCN, PPM1J, PRMT1, PRND, PRR14, PRSS36, PSAT1, PTGR3, PTPRC, PYCR1, RANGAP1, RASGEF1B, RHBDD3, RHBDL1, RHOQ, RHPN2, RMI1, RNF135, ROM1, RPN2, RPS6KA1, RTBDN, RTF1, SAE1,
SAP30BP, SAT1, SCNM1, SDF2L1, SEC22B, SELENOS, SEPTIN6, SERPINB11, SERPINI1, SETDB2, SIAH1, SLC25A22, SLC33A2, SLC35B1, SLC35G1, SMTNL1, SNRPA1, SNX6, SPCS3, SSR2, STAP2, STBD1, STMN3, TBC1D4, TCF19,
TLR7, TMED10, TMED9, TMEM131L, TMEM164, TMEM176B, TMEM218, TMEM258, TMEM63B, TNNT1, TOX4, TPCN1, TRIM8, TRIP12, TRIT1, TRUB1, TSPAN15, TUBGCP3, TXNDC5, UBA5, UBIAD1, UFL1, VPS51, VRK1, WBP1,
WFS1, WIF1, WSB1, XPO6, ZNF212, ZNF274, ZNF385A, ZNF385B, ZNF516, ZNF691

Decreased expression (213):
ABCB4, ABCB6, ACAP3, ACTR3B, ADAM8, ADPRHL1, AGL, AHNAK, AKT3, ALAS2, AMD1, AMPD1, AMY2A, ANKRD9, APBA1, APOLD1, ARHGAP29, ARHGAP44, ARHGEF11, ARL16, ARL4D, ARRDC2, ASB15, ATP13A5, ATP7B,
AVEN, BBC3, BCORL1, BCS1L, BDH2, BDNF, BIN1, BRF2, BTBD8, CAPN3, CCDC47, CENPT, CENPV, CHAC1, CHI3L1, CHMP3, CISH, CLRN1, CMTM7, COG1, COPS9, COQ3, CSNK2B, CTXN3, CXCL16,
CYBA, CYP4F22, DDIT4, DHDDS, DHRS7, DHX32, DIP2C, DNAJC12, DNASE1L1, DSTYK, DYNC2I1, ECPAS, EFHC2, EGFLAM, EIF4EBP2, ELAVL1, ELOF1, ERC1, ESRRG, FBXO21, FGFBP1, FGL2, FIBIN, FKTN, FRYL,
FRZB, GADD45G, GDPD3, GJB3, GJC1, GNAO1, GNPTAB, GOLM1, GPBP1, GPT2, GPX3, H3C7, HAUS1, HAUS5, HEATR6, HNRNPLL, HOGA1, HOMER3, HSPH1, IDH2, IER3, IGIP, IGSF3, IMMP1L, INCA1,
ITGA8, ITGB6, ITPK1, JAM2, KCNG4, KLHL18, KLHL21, KRCC1, LAPTM4B, LRRC23, LRTM1, MAFB, MAG, MAOB, MAPK13, MCEE, MFSD6, MGAT4A, MIA2, MPST, MRPL43, MSANTD3, MSS51, MTA1, MVB12B,
NAGS, NCAPH, NCOA3, NDOR1, NET1, NPL, NTF4, NUP188, OARD1, OCIAD1, OPN1LW, ORC2, OTUD1, PAFAH1B3, PCNX2, PENK, PHKG1, PID1, PIK3R6, PIP4P1, PLA2R1, POC1A, POLA1, PPOX, PPP1CB,
PPP1R13L, PPP1R3D, PRKAG3, PRPH, PRXL2C, PTPDC1, PXK, QPCT, QTGAL, RAB13, RAD23A, RCAN1, RHOU, RNF19A, RNF6, ROCK2, RPUSD1, SCTR, SDE2, SH3RF2, SHISA2, SLC15A5, SLC25A33, SLC30A2, SLC37A4,
SMIM8, SMOX, SNCA, SNCG, SOBP, SPCS1, SPIN1, SPNS2, SPP1, SRFBP1, STAP1, SUPT7L, SYMPK, SYNM, TCEA2, TDRP, TFRC, THBS4, TM4SF1, TNFRSF1B, TP53, TPT1, TSHB, TXNL4B, UBE2Q1,
UBE2T, UBE2Z, UNC119, WIPF3, WNT11, WNT6, YJU2, ZDHHC20, ZFAND6, ZNF142, ZNF202, ZNF251, ZW10

Set: H6PD_KO_GDS3195_603_mouse_Skeletal muscle - Tibialis anterior
Study: GDS3195
Link: http://www.ncbi.nlm.nih.gov/geo/query/acc.cgi?acc=GDS3195
